Organism: Homo sapiens
Source: Enrichr library Table Mining of CRISPR Studies
Set type: hits from tables of published CRISPR screens

Genes (9):
- SH2D1A (SH2 domain containing 1A)
- FOXP3 (forkhead box P3)
- CIITA (class II major histocompatibility complex transactivator)
- PNP (purine nucleoside phosphorylase)
- LIGAND
- BTK (Bruton tyrosine kinase)
- DCLRE1C (DNA cross-link repair 1C)
- ZAP70 (zeta chain of T cell receptor associated protein kinase 70)
- CD40 (CD40 molecule)

Gene list: Gt preclinical pid studies, PMC5327566 (Table1)
Study: PMC5327566
